# CPC006 HA1E 24H-betamethasone-10.0

Organism: Homo sapiens
Source: Enrichr library LINCS L1000 Chem Pert
Set type: genes differentially expressed after treatment with a drug or compound
Resource: https://clue.io/

Up-regulated or higher (37):
- ARFIP1 (ARF interacting protein 1)
- HS3ST3A1 (heparan sulfate-glucosamine 3-sulfotransferase 3A1)
- PRCP (prolylcarboxypeptidase)
- AMDHD2 (amidohydrolase domain containing 2)
- LGI1 (leucine rich glioma inactivated 1)
- ELAVL4 (ELAV like RNA binding protein 4)
- CCL18 (C-C motif chemokine ligand 18)
- FBLN2 (fibulin 2)
- KIF5C (kinesin family member 5C)
- LINC00115 (long independently transcribed non-coding RNA 115)
- C14orf93 (chromosome 14 open reading frame 93)
- OR10J1 (olfactory receptor family 10 subfamily J member 1)
- PLP1 (proteolipid protein 1)
- CCNB2 (cyclin B2)
- CYTH1 (cytohesin 1)
- ARID5B (AT-rich interaction domain 5B)
- ADRA2B (adrenoceptor alpha 2B)
- C11orf71 (chromosome 11 open reading frame 71)
- HNRNPF (heterogeneous nuclear ribonucleoprotein F)
- HNRNPH2 (heterogeneous nuclear ribonucleoprotein H2)
- NFIL3 (nuclear factor, interleukin 3 regulated)
- RAB5A (RAB5A, member RAS oncogene family)
- PMVK (phosphomevalonate kinase)
- B9D2 (B9 domain containing 2)
- ITPR1 (inositol 1,4,5-trisphosphate receptor type 1)
- IL16 (interleukin 16)
- TRIM13 (tripartite motif containing 13)
- ATF4 (activating transcription factor 4)
- BTBD2 (BTB domain containing 2)
- RAP2A (RAP2A, member of RAS oncogene family)
- ADRA2A (adrenoceptor alpha 2A)
- SLC5A6 (solute carrier family 5 member 6)
- LAMA3 (laminin subunit alpha 3)
- BCL6 (BCL6 transcription repressor)
- CYP1A2 (cytochrome P450 family 1 subfamily A member 2)
- ADH5 (alcohol dehydrogenase 5 (class III), chi polypeptide)
- PRAMEF11 (PRAME family member 11)

Down-regulated or lower (33):
- ABCA5 (ATP binding cassette subfamily A member 5)
- ABCA6 (ATP binding cassette subfamily A member 6)
- AKT1 (AKT serine/threonine kinase 1)
- AP3S2 (adaptor related protein complex 3 subunit sigma 2)
- BBLN (bublin coiled coil protein)
- BID (BH3 interacting domain death agonist)
- BZW1 (basic leucine zipper and W2 domains 1)
- CDKN2D (cyclin dependent kinase inhibitor 2D)
- CEP135 (centrosomal protein 135)
- CEP57 (centrosomal protein 57)
- DOCK6 (dedicator of cytokinesis 6)
- DPF2 (double PHD fingers 2)
- DRAM1 (DNA damage regulated autophagy modulator 1)
- ECEL1 (endothelin converting enzyme like 1)
- GM2A (ganglioside GM2 activator)
- GUF1 (GTP binding elongation factor GUF1)
- HHEX (hematopoietically expressed homeobox)
- ITGA2B (integrin subunit alpha 2b)
- LAMB4 (laminin subunit beta 4)
- LDAH (lipid droplet associated hydrolase)
- LMX1B (LIM homeobox transcription factor 1 beta)
- MYO10 (myosin X)
- NPR2 (natriuretic peptide receptor 2)
- NR3C1 (nuclear receptor subfamily 3 group C member 1)
- OGDH (oxoglutarate dehydrogenase)
- PTPN1 (protein tyrosine phosphatase non-receptor type 1)
- RBPMS (RNA binding protein, mRNA processing factor)
- SPAG1 (sperm associated antigen 1)
- TGFB1 (transforming growth factor beta 1)
- TRAPPC3 (trafficking protein particle complex subunit 3)
- VIPAS39 (VPS33B interacting protein, apical-basolateral polarity regulator, spe-39 homolog)
- WASHC3 (WASH complex subunit 3)
- XPNPEP2 (X-prolyl aminopeptidase 2)
